# CPC014 NEU 24H-stk249718-10.0

Organism: Homo sapiens
Source: Enrichr library LINCS L1000 Chem Pert
Set type: genes differentially expressed after treatment with a drug or compound
Resource: https://clue.io/

Up-regulated or higher (116):
ESR1, LAMA4, CTRB2, SOS2, BBX, CCL25, IGFALS, PHC1, FN1, SLC25A46, AURKA, VIPAS39, BCL10, HSP90B1, HTR5A, CEP97, ACAA2, ZNHIT1, ARID5B, TOMM70, BBS10, ZNF84, SEC63, DICER1, KLHL21,
NR0B1, NREP, ARID4B, ZNF783, VPS26C, PLCE1, NRSN2, ETF1, ZNF586, CCNA1, ADCYAP1, FNBP1, DDB1, ABCA1, LPCAT4, ATP2A3, LSM14A, DTL, AIF1, BSPRY, INHBE, REG1CP, ZPBP, AGO2, CYLD,
ZNF589, CALM3, PPP1R7, ITSN2, IL22RA1, NRTN, RBFOX1, CTF1, GAPDH, RBM15B, ZNRF4, HNRNPH2, ZRSR2, PHGDH, ZNHIT2, PMS2P3, ITGA2B, ZP2, POLR1HASP, URI1, FSCN1, FAM234B, KBTBD2, IPO7, PRL,
ANK2, DPYSL4, NPAS2, SNX3, KCNK15, HNF4G, RPA3, RAB11B, BCKDK, KCTD5, PTGDR, NR0B2, CTDP1, HSPH1, ADRA1A, CD44, ANKRD36BP2, PRDM2, FBLN2, ALDOB, MVB12B, MFSD1, COPZ1, ZNF839, PDK3,
RASGRF1, POLR2E, ASMTL, AKAP8L, CD4, FOXC2, PDE4DIP, PSD4, ADAMTS8, TADA3, ATG10, CEP85, ITCH, CRY2, JPT2, ATRAID

Down-regulated or lower (99):
- ABCC3 (ATP binding cassette subfamily C member 3)
- ABCF2 (ATP binding cassette subfamily F member 2)
- ACO2 (aconitase 2)
- ADAM28 (ADAM metallopeptidase domain 28)
- ADK (adenosine kinase)
- AGO1 (argonaute RISC component 1)
- ALPG (alkaline phosphatase, germ cell)
- AOX1 (aldehyde oxidase 1)
- AP3S2 (adaptor related protein complex 3 subunit sigma 2)
- API5 (apoptosis inhibitor 5)
- APOC4 (apolipoprotein C4)
- APPBP2 (amyloid beta precursor protein binding protein 2)
- ATG12 (autophagy related 12)
- BDH2 (3-hydroxybutyrate dehydrogenase 2)
- BHLHE40 (basic helix-loop-helix family member e40)
- BIRC3 (baculoviral IAP repeat containing 3)
- BRCA2 (BRCA2 DNA repair associated)
- BTD (biotinidase)
- CACNA1I (calcium voltage-gated channel subunit alpha1 I)
- CALB2 (calbindin 2)
- CALM1 (calmodulin 1)
- CALR (calreticulin)
- CALU (calumenin)
- CCNL1 (cyclin L1)
- CD207 (CD207 molecule)
- CDC42BPA (CDC42 binding protein kinase alpha)
- CELSR3 (cadherin EGF LAG seven-pass G-type receptor 3)
- CEP57 (centrosomal protein 57)
- CFAP298 (cilia and flagella associated protein 298)
- CFP (complement factor properdin)
- CLTCL1 (clathrin heavy chain like 1)
- CNR1 (cannabinoid receptor 1)
- COPB2 (coat protein complex I subunit beta 2)
- CREBBP (CREB binding lysine acetyltransferase)
- CYP1A1 (cytochrome P450 family 1 subfamily A member 1)
- DCAF13 (DDB1 and CUL4 associated factor 13)
- DNAH6 (dynein axonemal heavy chain 6)
- DPT (dermatopontin)
- DTYMK (deoxythymidylate kinase)
- EEA1 (early endosome antigen 1)
- EGFR (epidermal growth factor receptor)
- EIF4G3 (eukaryotic translation initiation factor 4 gamma 3)
- ELAC2 (elaC ribonuclease Z 2)
- ELK1 (ETS transcription factor ELK1)
- EPHX2 (epoxide hydrolase 2)
- EPOR (erythropoietin receptor)
- EPX (eosinophil peroxidase)
- ESRRA (estrogen related receptor alpha)
- ETS2 (ETS proto-oncogene 2, transcription factor)
- FOXD2 (forkhead box D2)
- FZD9 (frizzled class receptor 9)
- FZR1 (fizzy and cell division cycle 20 related 1)
- GBE1 (1,4-alpha-glucan branching enzyme 1)
- GCAT (glycine C-acetyltransferase)
- GDPD5 (glycerophosphodiester phosphodiesterase domain containing 5)
- GFI1B (growth factor independent 1B transcriptional repressor)
- GM2A (ganglioside GM2 activator)
- GPRC5B (G protein-coupled receptor class C group 5 member B)
- HLF (HLF transcription factor, PAR bZIP family member)
- HMBS (hydroxymethylbilane synthase)
- IGF1R (insulin like growth factor 1 receptor)
- IL1R2 (interleukin 1 receptor type 2)
- IMPG1 (interphotoreceptor matrix proteoglycan 1)
- IQCH (IQ motif containing H)
- KCNAB1 (potassium voltage-gated channel subfamily A regulatory beta subunit 1)
- KIF2A (kinesin family member 2A)
- LBP (lipopolysaccharide binding protein)
- LCOR (ligand dependent nuclear receptor corepressor)
- LINC00588 (long independently transcribed non-coding RNA 588)
- MTFR1 (mitochondrial fission regulator 1)
- NDUFAF7 (NADH:ubiquinone oxidoreductase complex assembly factor 7)
- NOP14-AS1 (NOP14 antisense RNA 1)
- NPEPL1 (aminopeptidase like 1)
- NQO1 (NAD(P)H quinone dehydrogenase 1)
- NR3C1 (nuclear receptor subfamily 3 group C member 1)
- NR3C2 (nuclear receptor subfamily 3 group C member 2)
- NUP188 (nucleoporin 188)
- PIK3R4 (phosphoinositide-3-kinase regulatory subunit 4)
- PIN1 (peptidylprolyl cis/trans isomerase, NIMA-interacting 1)
- PPIC (peptidylprolyl isomerase C)
- PPID (peptidylprolyl isomerase D)
- PSME2 (proteasome activator subunit 2)
- PTPN13 (protein tyrosine phosphatase non-receptor type 13)
- RAI14 (retinoic acid induced 14)
- RETREG2 (reticulophagy regulator family member 2)
- SKIC2 (SKI2 subunit of superkiller complex)
- SLC25A16 (solute carrier family 25 member 16)
- SLC35F6 (solute carrier family 35 member F6)
- SLCO5A1 (solute carrier organic anion transporter family member 5A1)
- SRC (SRC proto-oncogene, non-receptor tyrosine kinase)
- STAMBP (STAM binding protein)
- TBP (TATA-box binding protein)
- TEFM (transcription elongation factor, mitochondrial)
- TGM1 (transglutaminase 1)
- TOR1A (torsin family 1 member A)
- VPS28 (VPS28 subunit of ESCRT-I)
- WASHC4 (WASH complex subunit 4)
- YME1L1 (YME1 like 1 ATPase)
- ZNF79 (zinc finger protein 79)
